Gene list: trichostatin A-3058
Species: Homo sapiens
Database: Harmonizome dataset CMAP Signatures of Differentially Expressed Genes for Small Molecules
Set type: small molecule perturbation
Association: gene-small molecule associations by differential expression of gene following small molecule perturbation
Measurement: gene expression by microarray

Increased expression (100):
ABI2, ACTN2, ADGRL2, ADRB1, AMIGO2, ANG, APOA1, AR, ATP1B1, ATP6V1G2, CD59, CDKN1C, CDO1, CDS1, CHRNA3, CLGN, CREB3L1, CSRP2, CYRIA, DNAJC6, DNM3, DUSP4, DZIP3, EFNB2, ELOVL4,
EPAS1, EPHB1, EPHB2, ETV1, FOXO1, FZD3, GATM, GCH1, GLP1R, GRM4, GTPBP1, HLA-DRA, HNMT, HOXA1, HOXA7, HSD3B2, ID3, IFNA6, IL1A, IL1RN, IL36RN, KALRN, KCNK12, KIF5C, KLC2,
KLHL22, LHX2, MARCKS, MATCAP2, MBL1P, MED25, MLF1, MMP19, MS4A4A, MTCP1, MYBL1, MYLK, NBEA, NF1, NRAP, NRG1, PALS1, PCDH9, PDE4DIP, PFN2, PIERCE1, PKIG, PLS1, POU4F1, PPIC,
PPP2R5B, PTHLH, RAB26, RAD51B, RAPGEF4, RASGRF1, RGL1, RHO, RIMS3, RNASE4, SERPINI1, SLC48A1, SLC7A8, SMARCD3, SNTB2, SPTBN5, STON1, TCAF1, TLR7, TMEM255A, TPD52L1, TSPAN13, TSPY1, TUBB2A, UGT2B17

Decreased expression (97):
- SETD1A (SET domain containing 1A, histone lysine methyltransferase)
- IFT70A (intraflagellar transport 70A)
- ABCC6 (ATP binding cassette subfamily C member 6)
- ADTRP (androgen dependent TFPI regulating protein)
- IL3RA (interleukin 3 receptor subunit alpha)
- ZNF696 (zinc finger protein 696)
- ZNF16 (zinc finger protein 16)
- GPX2 (glutathione peroxidase 2)
- CNGB3 (cyclic nucleotide gated channel subunit beta 3)
- CENPO (centromere protein O)
- FMOD (fibromodulin)
- PARP12 (poly(ADP-ribose) polymerase family member 12)
- VPS9D1 (VPS9 domain containing 1)
- OMG (oligodendrocyte myelin glycoprotein)
- C11orf21 (chromosome 11 open reading frame 21)
- FRMD1 (FERM domain containing 1)
- AIM2 (absent in melanoma 2)
- LOC100286895 (cell division cycle 27 homolog pseudogene)
- NOL10 (nucleolar protein 10)
- TMEM242 (transmembrane protein 242)
- RPL23AP32 (ribosomal protein L23a pseudogene 32)
- C3orf18 (chromosome 3 open reading frame 18)
- ARMC6 (armadillo repeat containing 6)
- STAR (steroidogenic acute regulatory protein)
- ITGAL (integrin subunit alpha L)
- ARHGAP10 (Rho GTPase activating protein 10)
- TNFRSF12A (TNF receptor superfamily member 12A)
- NTN1 (netrin 1)
- PDLIM1 (PDZ and LIM domain 1)
- RHOB (ras homolog family member B)
- DGKG (diacylglycerol kinase gamma)
- NPY4R (neuropeptide Y receptor Y4)
- MYBPH (myosin binding protein H)
- KCNS1 (potassium voltage-gated channel modifier subfamily S member 1)
- CDY1 (chromodomain Y-linked 1)
- CD300C (CD300c molecule)
- ATG10 (autophagy related 10)
- FXN (frataxin)
- C1QB (complement C1q B chain)
- GPC3 (glypican 3)
- BHMT2 (betaine--homocysteine S-methyltransferase 2)
- PTCD1 (pentatricopeptide repeat domain 1)
- EMILIN2 (elastin microfibril interfacer 2)
- WDR62 (WD repeat domain 62)
- ZNF41 (zinc finger protein 41)
- PIGQ (phosphatidylinositol glycan anchor biosynthesis class Q)
- POLH (DNA polymerase eta)
- H1-5 (H1.5 linker histone, cluster member)
- CAMKMT (calmodulin-lysine N-methyltransferase)
- TNFRSF13B (TNF receptor superfamily member 13B)
- ERMAP (erythroblast membrane associated protein (Scianna blood group))
- CST4 (cystatin S)
- LY6G6C (lymphocyte antigen 6 family member G6C)
- ANKRD7 (ankyrin repeat domain 7)
- H2AC18 (H2A clustered histone 18)
- GTPBP6 (GTP binding protein 6)
- SLC9A1 (solute carrier family 9 member A1)
- CLEC4E (C-type lectin domain family 4 member E)
- REC8 (REC8 meiotic cohesin complex component)
- TONSL (tonsoku like, DNA repair protein)
- ADORA3 (adenosine A3 receptor)
- HERC6 (HECT and RLD domain containing E3 ubiquitin protein ligase family member 6)
- STAG3L4 (STAG3 cohesin complex component like 4 (pseudogene))
- PLA2G7 (phospholipase A2 group VII)
- CDK3 (cyclin dependent kinase 3)
- ANKRD55 (ankyrin repeat domain 55)
- MRPL44 (mitochondrial ribosomal protein L44)
- ZNF492 (zinc finger protein 492)
- IPO4 (importin 4)
- SMR3B (submaxillary gland androgen regulated protein 3B)
- KPTN (kaptin, actin binding protein)
- SYNDIG1 (synapse differentiation inducing 1)
- KIAA0408 (KIAA0408)
- PRMT7 (protein arginine methyltransferase 7)
- ZNF219 (zinc finger protein 219)
- SLC35F6 (solute carrier family 35 member F6)
- TFF2 (trefoil factor 2)
- INCENP (inner centromere protein)
- DOK3 (docking protein 3)
- SPATA20 (spermatogenesis associated 20)
- WFDC2 (WAP four-disulfide core domain 2)
- USP53 (ubiquitin specific peptidase 53)
- SH2D4A (SH2 domain containing 4A)
- SARS2 (seryl-tRNA synthetase 2, mitochondrial)
- ZNF76 (zinc finger protein 76)
- H2BC4 (H2B clustered histone 4)
- TFDP3 (transcription factor Dp family member 3)
- THBS4 (thrombospondin 4)
- IGLL3P (immunoglobulin lambda like polypeptide 3, pseudogene)
- PDE8B (phosphodiesterase 8B)
- TBKBP1 (TBK1 binding protein 1)
- DTX2 (deltex E3 ubiquitin ligase 2)
- STXBP5L (syntaxin binding protein 5L)
- CHAC1 (ChaC glutathione specific gamma-glutamylcyclotransferase 1)
- TMEM53 (transmembrane protein 53)
- B3GALT1 (beta-1,3-galactosyltransferase 1)
- GABRA2 (gamma-aminobutyric acid type A receptor subunit alpha2)
